# Rucaparib (phosphate)_NCI-H2347

Organism: Homo sapiens
Source: Harmonizome dataset Tahoe Therapeutics Tahoe 100M Perturbation Atlas
Set type: drug perturbation
Association: gene-drug perturbation associations by differential expression of gene following drug perturbation
Measurement: gene expression by RNA-seq

Rucaparib (phosphate) perturbation in NCI-H2347 cell line (Tahoe Therapeutics)

Increased expression (100):
FN1, ERO1A, PABPC1, NDRG1, TSC22D2, FNDC3B, POTEF, NAMPT, CTNNB1, ELL2, ANXA2, TRIO, UBA6, BHLHE40, EIF4G2, GPRC5A, MAP4K5, ADAM9, TOP1, ASPH, G0S2, MAL2, RNF145, FXR1, UBC,
GRB10, CCNL1, TFG, MARCHF6, PTPN12, EEF2, VEGFA, FAM13A, ZNF292, USP3, MSN, SSBP2, FTH1, HNRNPA2B1, MYO6, LAMB3, KMT2E, PTK2, SEMA3B, ZFP36L1, RBPJ, ARRDC3, ITGB1, MYH9, DYRK1A,
NUP58, YTHDC1, DHX15, UBE2D3, HSP90AB1, AHNAK, EEF1A1, AKAP13, NPM1, MT2A, EPS8, AREG, MAP4K4, TPM3, PCBP2, BNIP3L, TOP2A, SLMAP, RASA2, MBNL1, UBE2E1, CALR, TBL1XR1, MACF1, NCKAP1,
DHX9, PGK1, MXD1, RTN4, GARS1, ZFAND3, HNRNPA1, CTSB, ATP13A3, PLEC, SPAG9, CDK17, CDC73, RLF, QKI, SLC2A1, UBR5, IRF6, HIF1A, NPEPPS, CTNNA1, NUCKS1, RIOK3, COPA, SEC23A

Decreased expression (100):
FTL, TMSB10, HSPA5, EXT1, FBXO32, RPLP1, PTMA, SAMD4A, ZSWIM6, PARP14, EIF1, IFI27, TPT1, EFNA5, SOX4, IFI16, PALLD, VCL, ISG15, FBXO34, RPL34, GOLGB1, RAB11FIP1, MYO1E, IFI6,
COXFA4L3, GAPDH, VIM, YWHAZ, IFIH1, RPS24, CEP350, ACTG1, TPM4, PGBD5, FNIP1, EEF1D, STAT1, RPS23, RPS6, ARHGAP20, ARHGEF3, EIF2AK2, RPS20, MX2, LIMCH1, DDX60, ETV6, RPL9, RPL30,
IFITM3, RPL35A, AGAP1, RPS19, HSP90AA1, RIGI, RPL23, IFITM1, S100A10, MACC1, IFIT3, SMYD3, ARHGAP5, RRBP1, RPL31, CD55, NUFIP2, RPS29, SP100, SEC22A, RPL12, WSB1, RPL4, CTNND1, LMNA,
CSTB, TIMP2, ANKRD17, MDM2, RAB10, FAF2, RPL36A, CDK13, STAT3, TBCA, CUX1, NSMCE2, RAD51B, WARS1, RBM47, KDM4B, GOLPH3L, GPATCH8, MAP4K3, ASH1L, AP3B1, PHACTR4, RPL32, PRKCA, HDLBP
